# Comprehensive Library Fate Engineering GSE159778 1

Organism: Homo sapiens
Source: Enrichr library RNAseq Automatic GEO Signatures Human
Set type: genes differentially expressed between conditions of a GEO RNA-seq study

Up-regulated or higher (250):
AARS1, ABCG4, AC007325.2, AC114812.9, ACSS1, ADARB2, ADCY1, ADM2, ADORA1, ADORA2A, AJUBA, AL078584.1, ALDH1L1, ALDH2, ALG1L7P, ANK1, ANKLE1, ANKRD9, ANKS6, AP000275.65, AP3B2, APOBEC3B, AQP5, ASF1B, ASIC1,
ASPNAT, ASS1, ATP2B3, B4GALNT3, BEX2, BLOC1S5-TXNDC5, BPHL, BSND, C11orf86, C1QL4, C22orf42, C4BPB, CA11, CACNB3, CAMKK2, CAND2, CCDC40, CCDC60, CD37, CD82, CDIP1, CEACAM7, CEBPA, CEP72, CES4A,
CHAC1, CHDH, CLEC2L, CLTCL1, CNOT6LP1, COBL, CPT1C, CPZ, CRABP2, CSNK1E, CTSV, CUZD1, CYB5R5, CYP2B6, DENND2A, DGAT2, DMKN, DNALI1, DRAM1, DTX3, DTX4, DUOX1, DUSP4, ECEL1P1, ECEL1P2,
ELF3, ENO1P1, ERFE, ETV7, EVL, FAM149A, FAM90A12, FAM91A3P, FBXO27, FGD1, FGF21, FOXI2, FRMPD2, FUT1, FUT2, G0S2, GABRA1, GADD45G, GFAP, GJB4, GNAL, GOLGA8UP, GP6, GPR139, GPR78,
GPRASP2, GTF2IRD1, HCK, HCN1, HEBP1, HIRIP3, HLA-DRB1, HPSE2, HS3ST3B1, IFITM2, IGDCC4, IGFBP4, IGFLR1, IL17RB, INHBE, INKA2, INPP5D, INSM1, INSR, IRX1, IRX2, ITGAM, JAKMIP1, JCAD, KCNJ4,
KLF15, LDHD, LGI4, LOC102724594, MACROH2A2, MCF2L, MEGF11, MEIS3, MFGE8, MOCOS, MT-CO3, MUTYH, MYADML2, MYF6, MYL11, MYO18B, MYOCD, NAAA, NCR1, NDRG2, NDUFB4, NFAM1, NKX3-1, NMRK2, NPTX1,
NQO2, NR2C2AP, NT5C2, OLFML3, OR52N4, P3H2, PAFAH1B3, PCBP3, PCK2, PCSK2, PGAP4, PGF, PIEZO2, PLEKHG6, PLPP2, POC1A, PRKCB, PRPF40B, PRSS12, PTAFR, RAB17, RAB42, RARG, RBP1, RBP7,
REEP2, RFLNA, RHBG, RIPOR2, RIPPLY3, RMND5B, RND1, RP11-353N4.5, RP11-364B14.3, RP11-404K5.2, RP11-44M6.3, RP11-451G4.2, RP11-676M6.1, RP5-850E9.3, RP5-875O13.7, RPL23A, RPL26, RPL36A, RPL37, RPS14, RSPO1, RXFP1, S1PR1, SAP18, SCN4B,
SCNN1G, SCT, SEMG1, SEPTIN4, SESN2, SEZ6, SLC1A3, SLC45A3, SLC8A2, SLC9A9, SMIM10L2A, SOX3, SP6, SPATA16, SPMIP9, SRCIN1, ST6GALNAC6, STAC3, SYCE3, SYNGR3, THRA, THSD4, THTPA, TMEM215, TMEM255A,
TMEM44, TMPRSS3, TNNT2, TOP1MT, TRIM15, TRIM22, TRIM45, TRIM5, TRIM56, USP3, VCAM1, VEPH1, VIPR2, VSIG2, VSTM5, WNT10B, WNT4, WSCD1, XKR5, ZBTB12, ZBTB7C, ZFP57, ZNF204P, ZNF619, ZSWIM9

Down-regulated or lower (250):
ABCA10, AC006486.9, AC129492.1, ACBD3, ACSL4, ACSS2, ACTR10, ADAMTSL1, ADGRL2, AFF4, AL135787.1, AMDHD1, AMOTL1, ANKRD30BL, ANKRD36B, AP1G1, APPBP2, ARF4, ARHGAP5, ARID5A, ARL8B, ATP2C1, BABAM2, BCAT1, BIRC6,
BLZF1, BPNT2, CAV1, CCDC186, CCDC47, CCNL1, CDK17, CDR1, CEP350, CEP97, CFL2, CHKB, CHM, CLDND1, CLK1, CNEP1R1, COG3, COG6, COL22A1, COMMD7, CRIPAK, CRYAB, CYP51A1, DIDO1, DLX1,
DNAJB14, DNAJB9, DNAJC10, DNAJC13, DUSP11, EDEM3, EEA1, EIF3CL, EPHA3, EPM2AIP1, ERBIN, ERG28, ERRFI1, ETNK1, F2RL2, FABP7, FAM13B, FAM157A, FAM199X, FAM91A1, FGFR1OP2, FMOD, FOXB1, FRS2, FUT4,
GBE1, GLIPR1, GOLGA7, GOLPH3, H1-2, H2AC6, H4C9, HEATR5B, HIF1A, HIPK3, HMGCR, HMGCS1, HNRNPCP1, HS6ST2, HSPA8, HYCC2, IBTK, IDI1, IER2, IFT46, INSIG1, INTS6L, ITCH, ITGA6, ITGB2,
JAZF1, JUN, KBTBD2, KDM5A, KLF3, KLF4, KLHL28, KRT16, L3HYPDH, LEFTY2, LGALS8, LIFR, LOX, LRRN2, LYSMD3, LZTFL1, MAB21L2, MAP1S, MAP3K1, MAPK1, MATN4, MBNL1, MBOAT2, ME1, MED31,
MFSD8, MIGA1, MINDY3, MON2, MRGPRX3, MRLN, MROH3P, MSMO1, MTDH, MYSM1, NEK7, NR3C1, NRK, OCA2, OSER1, PCDH17, PCDHA10, PCDHB15, PCDHGA11, PCDHGB4, PCNX4, PDE3A, PDE4B, PERP, PIK3CA,
PITX2, PKD1, PKD1P1, PKN2, PLPBP, PNMA6B, PON2, PPIP5K2, PPP1R9A, PRDM6, PRKAA1, PRMT2IP, PRRC1, PTP4A1, RAB14, RAB8B, RAPGEF6, RB1, RBM14-RBM4, RC3H2, REX1BD, RFX1, RIOK3, RND3, RNF149,
RNF24, RP11-104G3.7, RP11-108O10.8, RP11-1212A22.1, RP11-234B24.6, RP11-958N24.1, RP2, RPS6KA6, RTL9, RTN4, RXRG, SARAF, SCX, SEC23IP, SEC24A, SEC24B, SEC24D, SEPTIN2, SGMS1, SKIC3, SLC12A2, SLC17A9, SLC2A13, SLC30A7, SLC40A1,
SLC7A5P2, SMAD7, SORCS3, SPRED1, SPRY2, SPTY2D1, SQLE, SSBP4, STAM2, SUCO, SYT11, TEAD1, TFG, TMED7, TMEM230, TMEM39A, TMEM63A, TMEM87A, TMF1, TMX3, TPGS1, TRAM1, TRIM43, TRIM43B, TRIM64B,
TUSC1, TUSC3, TWF1, UBA6, UBALD1, UBE4A, UBL3, UBR1, UBR3, UCHL1, USP24, USP41P, USP47, VPS36, WDR26, WDR47, XRN1, YAP1, YIPF6, ZBED11, ZC3H11B, ZC3H7A, ZC3HAV1L, ZDHHC21, ZFYVE16

Study: GSE159778
